Gene list: CPC019 MCF7 24H-BRD-K77480336-10.0
Species: Homo sapiens
Database: Enrichr library LINCS L1000 Chem Pert
Set type: genes differentially expressed after treatment with a drug or compound
Resource: https://clue.io/

Up-regulated or higher (36):
HDGFL3, TMEM230, ATP2B3, APMAP, TAF1A, ADH5, CCND2, RAD50, DUSP22, BCL7C, IL21R, CALM1, EDEM3, UBQLN2, APOE, DYRK2, PNP, FRS2, BNC2, DGCR6L, ELP4, GNL3L, BHLHE40, NVL, FAM234B,
DYRK1B, ATP2B1, HLA-DRA, AMACR, EI24, ARHGAP11A, ETV2, ASCL1, ASAP2, ANK1, CCL18

Down-regulated or lower (111):
ABHD2, ACOT13, ACTB, ACTR5, ADAM5, ADCY1, ADGRE3, ALOX12, ALOX12B, AMBRA1, AMD1, AMH, ANKLE2, ANKRD12, ANKRD2, ANKRD27, ANO10, ANXA3, APAF1, APPBP2, ARHGAP26, ARHGDIB, ARHGEF10, ARHGEF40, ARL1,
ARMC8, ARSB, ASB1, ASTN1, ATP5MJ, BABAM2, BACH1, BCAR3, BTN3A1, C2CD2, CCNC, CD47, CD84, CD86, CDC14A, CDC16, CDC42EP3, CDH18, CDHR1, CDKL5, CENPA, CES3, CIC, CLDN9, CNOT4,
COL4A6, COL5A1, COX5B, DAXX, DBN1, DCAKD, DEGS1, DUSP3, EED, EIF4EBP1, EIF4G1, ELMO1, FGF18, FLJ11292, FOLH1, FRAT2, FUBP1, FUT2, FXYD3, GABRG2, GAP43, GAS7, GFI1B, GK, GMIP,
GMPR2, GNAS, GNB3, GPATCH3, GPLD1, GPX7, GUCA2B, GUCY1A2, H2AC8, H2AZ2, H2BC5, HNRNPC, IL13RA1, IL1B, IL1R1, JMJD6, KHDC4, KIFBP, LAGE3, LSR, MAPK13, MYL9, NENF, NRIP3, OXCT1,
PPP1R13B, PSME2, PTPRC, SACK1E, STAT5B, TFDP1, TGFBR2, TIMM17B, TRAM2, WASF3, ZC2HC1C
